quinpirole-2977
Homo sapiens, Harmonizome dataset CMAP Signatures of Differentially Expressed Genes for Small Molecules

Set type: small molecule perturbation
Association: gene-small molecule associations by differential expression of gene following small molecule perturbation
Measurement: gene expression by microarray

Increased expression (99):
TFPI, ENTPD1, HMGB3, CD86, CBLB, ASAH1, ZBTB38, OLR1, PDE4D, CSGALNACT1, TCF4, PPP1R16B, CD38, FADS3, SEC14L1, THBS1, GEM, SEL1L3, NR4A2, TIMP1, FAM13A, PLCB1, SLC16A10, PDE4B, KYNU,
SPOCK1, ID3, TKTL1, AVIL, SPTAN1, SMOX, PLSCR1, HLA-DRA, PRKAG2, DUSP4, CUX1, AREG, FOXO1, MX2, GPR183, TNFRSF21, SH3TC1, PDLIM2, IL10RA, GNG11, IL11, FLRT2, FTH1P5, MIR22HG, RAB31,
BIN1, SH2D2A, IL24, SDC2, SLC16A4, CTSB, ISG20, SKIL, DNAH17, GABARAPL1, UNC119, ANXA2, DOCK4, PLA2G7, HOXA5, DUSP1, COL4A2, NR4A3, MTUS1, MCTP2, ALDH8A1, TYMP, HOMER1, CHST2, INHBA,
IL1RN, PHLDA1, CHN2, PRL, AXL, RASAL1, TLR4, ABHD2, ARL4C, FTH1, IFI30, SERPINI1, CTNNA1, BMP6, ZBTB20, NT5E, SIPA1L1, SAT1, CCL22, PRKCZ, STAT4, CREM, WIPI1, CFLAR

Decreased expression (100):
- ADAMTS1 (ADAM metallopeptidase with thrombospondin type 1 motif 1)
- ADGRA3 (adhesion G protein-coupled receptor A3)
- ADRB2 (adrenoceptor beta 2)
- ANKRD55 (ankyrin repeat domain 55)
- APOL6 (apolipoprotein L6)
- ARRB1 (arrestin beta 1)
- BATF3 (basic leucine zipper ATF-like transcription factor 3)
- CAD (carbamoyl-phosphate synthetase 2, aspartate transcarbamylase, and dihydroorotase)
- CARD9 (caspase recruitment domain family member 9)
- CBFA2T3 (CBFA2/RUNX1 partner transcriptional co-repressor 3)
- CCDC86 (coiled-coil domain containing 86)
- CCL2 (C-C motif chemokine ligand 2)
- CCL4 (C-C motif chemokine ligand 4)
- CCNA1 (cyclin A1)
- CD69 (CD69 molecule)
- CHAC1 (ChaC glutathione specific gamma-glutamylcyclotransferase 1)
- CHST12 (carbohydrate sulfotransferase 12)
- CLTCL1 (clathrin heavy chain like 1)
- COA7 (cytochrome c oxidase assembly factor 7)
- CTSG (cathepsin G)
- DDX10 (DEAD-box helicase 10)
- DDX21 (DExD-box helicase 21)
- DFFB (DNA fragmentation factor subunit beta)
- DKC1 (dyskerin pseudouridine synthase 1)
- DNAJA3 (DnaJ heat shock protein family (Hsp40) member A3)
- DPY19L2P2 (DPY19L2 pseudogene 2)
- EIF4EBP1 (eukaryotic translation initiation factor 4E binding protein 1)
- ENAH (ENAH actin regulator)
- ERI3 (ERI1 exoribonuclease family member 3)
- EXOSC5 (exosome component 5)
- FAR2 (fatty acyl-CoA reductase 2)
- FARSA (phenylalanyl-tRNA synthetase subunit alpha)
- FLT3 (fms related receptor tyrosine kinase 3)
- GPD1L (glycerol-3-phosphate dehydrogenase 1 like)
- HCAR3 (hydroxycarboxylic acid receptor 3)
- HOPX (HOP homeobox)
- IFRD2 (interferon related developmental regulator 2)
- IMPDH1 (inosine monophosphate dehydrogenase 1)
- ITGAL (integrin subunit alpha L)
- KAT2A (lysine acetyltransferase 2A)
- KBTBD11 (kelch repeat and BTB domain containing 11)
- KCNA3 (potassium voltage-gated channel subfamily A member 3)
- KIF21B (kinesin family member 21B)
- LRP3 (LDL receptor related protein 3)
- MAK16 (MAK16 homolog)
- MAPK12 (mitogen-activated protein kinase 12)
- METTL1 (methyltransferase 1, tRNA methylguanosine)
- MMACHC (metabolism of cobalamin associated C)
- MOCOS (molybdenum cofactor sulfurase)
- MRM1 (mitochondrial rRNA methyltransferase 1)
- MRPL12 (mitochondrial ribosomal protein L12)
- MRTO4 (MRT4 homolog, ribosome maturation factor)
- MYC (MYC proto-oncogene, bHLH transcription factor)
- NAT10 (N-acetyltransferase 10)
- NDUFAF4 (NADH:ubiquinone oxidoreductase complex assembly factor 4)
- NIP7 (nucleolar pre-rRNA processing protein NIP7)
- NOC3L (NOC3 like DNA replication regulator)
- NOL6 (nucleolar protein 6)
- NTHL1 (nth like DNA glycosylase 1)
- PES1 (pescadillo ribosomal biogenesis factor 1)
- PFAS (phosphoribosylformylglycinamidine synthase)
- PLXND1 (plexin D1)
- POLR1C (RNA polymerase I and III subunit C)
- PPAN (peter pan homolog)
- PRDM13 (PR/SET domain 13)
- PRTN3 (proteinase 3)
- PSAT1 (phosphoserine aminotransferase 1)
- PSTPIP2 (proline-serine-threonine phosphatase interacting protein 2)
- PUM3 (pumilio RNA binding family member 3)
- PUS1 (pseudouridine synthase 1)
- PUS7 (pseudouridine synthase 7)
- PWP2 (PWP2 small subunit processome component)
- RCL1 (RNA terminal phosphate cyclase like 1)
- RCN1 (reticulocalbin 1)
- RLIG1 (RNA 5'-phosphate and 3'-OH ligase 1)
- RPIA (ribose 5-phosphate isomerase A)
- RPP40 (ribonuclease P/MRP subunit p40)
- RRP1 (ribosomal RNA processing 1)
- RRP15 (ribosomal RNA processing 15 homolog)
- RRP7A (ribosomal RNA processing 7 homolog A)
- RRP9 (ribosomal RNA processing 9, U3 small nucleolar RNA binding protein)
- RRS1 (regulator of ribosome synthesis 1)
- RUVBL1 (RuvB like AAA ATPase 1)
- SEMA4A (semaphorin 4A)
- SLC1A5 (solute carrier family 1 member 5)
- SLC39A14 (solute carrier family 39 member 14)
- SLC39A4 (solute carrier family 39 member 4)
- TAF4B (TATA-box binding protein associated factor 4b)
- TERT (telomerase reverse transcriptase)
- TIMM50 (translocase of inner mitochondrial membrane 50)
- TNF (tumor necrosis factor)
- TRHDE (thyrotropin releasing hormone degrading enzyme)
- TTLL12 (tubulin tyrosine ligase like 12)
- TWNK (twinkle mtDNA helicase)
- UBIAD1 (UbiA prenyltransferase domain containing 1)
- URB2 (URB2 ribosome biogenesis homolog)
- WDR12 (WD repeat domain 12)
- WDR3 (WD repeat domain 3)
- WDR43 (WD repeat domain 43)
- WT1 (WT1 transcription factor)
